Gene set: MGS973 Murine age9wk heart CHIP KO v WT GSE59672
Species: Mus musculus
Database: Enrichr library SysMyo Muscle Gene Sets
Study: GSE59672
Set type: genes differentially expressed in disease samples or models against controls
Resource: http://sys-myo.rhcloud.com/

Up-regulated or higher (103):
- 2010001K21Rik (RIKEN cDNA 2010001K21 gene)
- Pigs (phosphatidylinositol glycan anchor biosynthesis, class S)
- Eef1b2 (eukaryotic translation elongation factor 1 beta 2)
- Slc16a7 (solute carrier family 16 (monocarboxylic acid transporters), member 7)
- Qrsl1 (glutaminyl-tRNA synthase (glutamine-hydrolyzing)-like 1)
- Cryba4 (crystallin, beta A4)
- Rpl13a (ribosomal protein L13A)
- Acta2 (actin alpha 2, smooth muscle, aorta)
- H2bc4 (H2B clustered histone 4)
- Uchl1 (ubiquitin carboxy-terminal hydrolase L1)
- Igfbp7 (insulin-like growth factor binding protein 7)
- Enpp1 (ectonucleotide pyrophosphatase/phosphodiesterase 1)
- Ppa1 (pyrophosphatase (inorganic) 1)
- Ccdc146 (coiled-coil domain containing 146)
- Myl9 (myosin, light polypeptide 9, regulatory)
- Kdelr3 (KDEL (Lys-Asp-Glu-Leu) endoplasmic reticulum protein retention receptor 3)
- Josd2 (Josephin domain containing 2)
- Col6a2 (collagen, type VI, alpha 2)
- Dnaja4 (DnaJ heat shock protein family (Hsp40) member A4)
- Hacd1 (3-hydroxyacyl-CoA dehydratase 1)
- Ppil6 (peptidylprolyl isomerase (cyclophilin)-like 6)
- Arl8a (ADP-ribosylation factor-like 8A)
- Stk16 (serine/threonine kinase 16)
- Comtd1 (catechol-O-methyltransferase domain containing 1)
- Cd59a (CD59a antigen)
- Cav3 (caveolin 3)
- Ccdc69 (coiled-coil domain containing 69)
- Suox (sulfite oxidase)
- Snord104 (small nucleolar RNA, C/D box 104)
- Phlda3 (pleckstrin homology like domain, family A, member 3)
- Tstd3 (thiosulfate sulfurtransferase (rhodanese)-like domain containing 3)
- Mrps31 (mitochondrial ribosomal protein S31)
- Mrps23 (mitochondrial ribosomal protein S23)
- Slc18b1 (solute carrier family 18, subfamily B, member 1)
- Gpx1 (glutathione peroxidase 1)
- Ggact (gamma-glutamylamine cyclotransferase)
- Dhx9 (DExH-box helicase 9)
- Fahd1 (fumarylacetoacetate hydrolase domain containing 1)
- Rtl3 (retrotransposon Gag like 3)
- Timp2 (tissue inhibitor of metalloproteinase 2)
- Cox19 (cytochrome c oxidase assembly protein 19)
- Col1a1 (collagen, type I, alpha 1)
- Srl (sarcalumenin)
- Pla2g5 (phospholipase A2, group V)
- Pzp2 (PZP alpha-2-macroglobulin like 2)
- Rps27l (ribosomal protein S27-like)
- Acyp1 (acylphosphatase 1)
- Mecr (mitochondrial trans-2-enoyl-CoA reductase)
- Lum (lumican)
- Ddx39a (DEAD box helicase 39a)
- Gask1b (golgi associated kinase 1B)
- Ccnj (cyclin J)
- Cdadc1 (cytidine and dCMP deaminase domain containing 1)
- Cnn2 (calponin 2)
- Lgr6 (leucine-rich repeat-containing G protein-coupled receptor 6)
- Ctsd (cathepsin D)
- Postn (periostin, osteoblast specific factor)
- Atox1 (antioxidant 1 copper chaperone)
- Degs1 (delta 4-desaturase, sphingolipid 1)
- Pbdc1 (polysaccharide biosynthesis domain containing 1)
- Aqp4 (aquaporin 4)
- Sec23b (SEC23 homolog B, COPII coat complex component)
- Atp5mc1 (ATP synthase membrane subunit c locus 1)
- Pole4 (polymerase (DNA-directed), epsilon 4 (p12 subunit))
- Slc38a3 (solute carrier family 38, member 3)
- Fgl2 (fibrinogen-like protein 2)
- Ankrd13c (ankyrin repeat domain 13c)
- Sh3bgr (SH3-binding domain glutamic acid-rich protein)
- Gm11451 (predicted gene 11451)
- Shisa4 (shisa family member 4)
- Prdx1 (peroxiredoxin 1)
- Fzd2 (frizzled class receptor 2)
- Stab2 (stabilin 2)
- Sertad4 (SERTA domain containing 4)
- Slc41a3 (solute carrier family 41, member 3)
- Pygl (liver glycogen phosphorylase)
- Gas1 (growth arrest specific 1)
- Col1a2 (collagen, type I, alpha 2)
- Col6a3 (collagen, type VI, alpha 3)
- Lrp11 (low density lipoprotein receptor-related protein 11)
- Slc35b4 (solute carrier family 35, member B4)
- H4c9 (H4 clustered histone 9)
- Gpx8 (glutathione peroxidase 8 (putative))
- Psmd14 (proteasome (prosome, macropain) 26S subunit, non-ATPase, 14)
- Col5a1 (collagen, type V, alpha 1)
- Adamtsl2 (ADAMTS-like 2)
- Rab17 (RAB17, member RAS oncogene family)
- Rab5if (RAB5 interacting factor)
- Abhd4 (abhydrolase domain containing 4)
- Uqcr10 (ubiquinol-cytochrome c reductase, complex III subunit X)
- Tmem100 (transmembrane protein 100)
- Ubiad1 (UbiA prenyltransferase domain containing 1)
- Gm11627 (predicted gene 11627)
- Bmpr1a (bone morphogenetic protein receptor, type 1A)
- Mthfd2 (methylenetetrahydrofolate dehydrogenase (NAD+ dependent), methenyltetrahydrofolate cyclohydrolase)
- Meox1 (mesenchyme homeobox 1)
- Slc25a19 (solute carrier family 25 (mitochondrial thiamine pyrophosphate carrier), member 19)
- 1110065P20Rik (RIKEN cDNA 1110065P20 gene)
- Eda2r (ectodysplasin A2 receptor)
- Yars2 (tyrosyl-tRNA synthetase 2 (mitochondrial))
- Lrrc51 (leucine rich repeat containing 51)
- Idh3b (isocitrate dehydrogenase 3 (NAD+) beta)
- Emc10 (ER membrane protein complex subunit 10)
